Gene list: CPC013 VCAP 24H-BRD-K00954209-10.0
Species: Homo sapiens
Database: Enrichr library LINCS L1000 Chem Pert
Set type: genes differentially expressed after treatment with a drug or compound
Resource: https://clue.io/

Up-regulated or higher (75):
- REX1BD (required for excision 1-B domain containing)
- APOOL (apolipoprotein O like)
- BMP2K (BMP2 inducible kinase)
- KAT6A (lysine acetyltransferase 6A)
- ASGR2 (asialoglycoprotein receptor 2)
- CPS1 (carbamoyl-phosphate synthase 1)
- HNRNPH2 (heterogeneous nuclear ribonucleoprotein H2)
- ATP6V1D (ATPase H+ transporting V1 subunit D)
- BCL7A (BAF chromatin remodeling complex subunit BCL7A)
- PRKACA (protein kinase cAMP-activated catalytic subunit alpha)
- ATAT1 (alpha tubulin acetyltransferase 1)
- RETREG2 (reticulophagy regulator family member 2)
- CAPRIN2 (caprin family member 2)
- AKT1 (AKT serine/threonine kinase 1)
- IKBKB (inhibitor of nuclear factor kappa B kinase subunit beta)
- CROCC (ciliary rootlet coiled-coil, rootletin)
- CASP3 (caspase 3)
- SKIC2 (SKI2 subunit of superkiller complex)
- EIF4EBP2 (eukaryotic translation initiation factor 4E binding protein 2)
- RAI14 (retinoic acid induced 14)
- DEPDC5 (DEP domain containing 5, GATOR1 subcomplex subunit)
- MLLT11 (MLLT11 transcription factor 7 cofactor)
- GJB5 (gap junction protein beta 5)
- ADAMTS2 (ADAM metallopeptidase with thrombospondin type 1 motif 2)
- BCKDK (branched chain keto acid dehydrogenase kinase)
- CD3E (CD3 epsilon subunit of T-cell receptor complex)
- GATA3 (GATA binding protein 3)
- ADCY2 (adenylate cyclase 2)
- BLOC1S1 (biogenesis of lysosomal organelles complex 1 subunit 1)
- ATXN7L1 (ataxin 7 like 1)
- H2AC11 (H2A clustered histone 11)
- APOE (apolipoprotein E)
- COL8A1 (collagen type VIII alpha 1 chain)
- CCL5 (C-C motif chemokine ligand 5)
- LPGAT1 (lysophosphatidylglycerol acyltransferase 1)
- DHRS2 (dehydrogenase/reductase 2)
- BAIAP3 (BAI1 associated protein 3)
- ZNF862 (zinc finger protein 862)
- GUF1 (GTP binding elongation factor GUF1)
- WNT6 (Wnt family member 6)
- BCAT1 (branched chain amino acid transaminase 1)
- NT5DC2 (5'-nucleotidase domain containing 2)
- GREM2 (gremlin 2, DAN family BMP antagonist)
- HESX1 (HESX homeobox 1)
- AURKA (aurora kinase A)
- IGHM (immunoglobulin heavy constant mu)
- GUCY1B1 (guanylate cyclase 1 soluble subunit beta 1)
- CXCR1 (C-X-C motif chemokine receptor 1)
- APOC4 (apolipoprotein C4)
- FLT1 (fms related receptor tyrosine kinase 1)
- GABRR2 (gamma-aminobutyric acid type A receptor subunit rho2)
- GABRA4 (gamma-aminobutyric acid type A receptor subunit alpha4)
- RAB27A (RAB27A, member RAS oncogene family)
- BCL10 (BCL10 immune signaling adaptor)
- CRK (CRK proto-oncogene, adaptor protein)
- GUCY1B2 (guanylate cyclase 1 soluble subunit beta 2 (pseudogene))
- C6orf62 (chromosome 6 open reading frame 62)
- H4C4 (H4 clustered histone 4)
- CDKN2D (cyclin dependent kinase inhibitor 2D)
- RPL39L (ribosomal protein L39 like)
- PSMC6 (proteasome 26S subunit, ATPase 6)
- HARS1 (histidyl-tRNA synthetase 1)
- VGLL4 (vestigial like family member 4)
- GPATCH8 (G-patch domain containing 8)
- EIF4E2 (eukaryotic translation initiation factor 4E family member 2)
- PVRIG (PVR related immunoglobulin domain containing)
- CD84 (CD84 molecule)
- C9 (complement C9)
- FMO3 (flavin containing dimethylaniline monoxygenase 3)
- ACSL5 (acyl-CoA synthetase long chain family member 5)
- COBLL1 (cordon-bleu WH2 repeat protein like 1)
- CHMP6 (charged multivesicular body protein 6)
- ALDH7A1 (aldehyde dehydrogenase 7 family member A1)
- BLCAP (BLCAP apoptosis inducing factor)
- ADGRB3 (adhesion G protein-coupled receptor B3)

Down-regulated or lower (59):
- ADA (adenosine deaminase)
- ADAMTS8 (ADAM metallopeptidase with thrombospondin type 1 motif 8)
- ADCK2 (aarF domain containing kinase 2)
- ARID1A (AT-rich interaction domain 1A)
- ASXL2 (ASXL transcriptional regulator 2)
- BNIP3 (BCL2 interacting protein 3)
- CAT (catalase)
- CHD1L (chromodomain helicase DNA binding protein 1 like)
- CLEC16A (C-type lectin domain containing 16A)
- CLEC7A (C-type lectin domain containing 7A)
- COQ7 (coenzyme Q7, hydroxylase)
- DNAI2 (dynein axonemal intermediate chain 2)
- DTNA (dystrobrevin alpha)
- EIF5A (eukaryotic translation initiation factor 5A)
- ELOVL6 (ELOVL fatty acid elongase 6)
- EPS15 (epidermal growth factor receptor pathway substrate 15)
- GAPDH (glyceraldehyde-3-phosphate dehydrogenase)
- GRK6 (G protein-coupled receptor kinase 6)
- H2BC8 (H2B clustered histone 8)
- HAVCR1 (hepatitis A virus cellular receptor 1)
- HTR2C (5-hydroxytryptamine receptor 2C)
- HTR3A (5-hydroxytryptamine receptor 3A)
- IFNA14 (interferon alpha 14)
- IFNW1 (interferon omega 1)
- IFT81 (intraflagellar transport 81)
- IGFALS (insulin like growth factor binding protein acid labile subunit)
- IMPDH1 (inosine monophosphate dehydrogenase 1)
- ITPR1 (inositol 1,4,5-trisphosphate receptor type 1)
- KCNN4 (potassium calcium-activated channel subfamily N member 4)
- KDM4A (lysine demethylase 4A)
- L1CAM (L1 cell adhesion molecule)
- LAMP2 (lysosome associated membrane protein 2)
- LOXL2 (lysyl oxidase like 2)
- MCFD2 (multiple coagulation factor deficiency 2, ER cargo receptor complex subunit)
- MCUR1 (mitochondrial calcium uniporter regulator 1)
- MGRN1 (mahogunin ring finger 1)
- MIIP (migration and invasion inhibitory protein)
- MLNR (motilin receptor)
- MVB12B (multivesicular body subunit 12B)
- NEUROG3 (neurogenin 3)
- NPY (neuropeptide Y)
- NRP1 (neuropilin 1)
- NRXN3 (neurexin 3)
- PATJ (PATJ crumbs cell polarity complex component)
- PCNA (proliferating cell nuclear antigen)
- PLPP1 (phospholipid phosphatase 1)
- PPP2R5B (protein phosphatase 2 regulatory subunit B'beta)
- PPP3CB (protein phosphatase 3 catalytic subunit beta)
- PRPF4 (pre-mRNA splicing tri-snRNP complex factor PRPF4)
- PRRC2C (proline rich coiled-coil 2C)
- RALBP1 (ralA binding protein 1)
- SLC29A1 (solute carrier family 29 member 1 (Augustine blood group))
- TAPBPL (TAP binding protein like)
- TAX1BP1 (Tax1 binding protein 1)
- TBC1D1 (TBC1 domain family member 1)
- TM4SF1 (transmembrane 4 L six family member 1)
- TM9SF2 (transmembrane 9 superfamily member 2)
- TNFAIP8 (TNF alpha induced protein 8)
- UBAP2L (ubiquitin associated protein 2 like)
